Organism: Homo sapiens
Source: Enrichr library Gene Perturbations from GEO
Set type: genes differentially expressed after knockdown, knockout, mutation or overexpression of the named gene
Resource: http://www.ncbi.nlm.nih.gov/geo/

Up-regulated or higher (185):
INA, EOMES, LOC100507025, H2BC4, ATP6V0E2, DNAI7, RTN1, GFPT2, ENHO, LOC100130360, ACOX2, RALYL, MEGF9, TFPI2, PSD3, SCFD2, SDSL, RAB6B, ANKRD33B, SLC39A13, TMEM156, GBP3, SOX4, ITGA2, LOC100288798,
TTYH3, GABRB1, ST6GALNAC3, RGS2, ZNF883, COXFA4L3, PAG1, KIF3C, CAMK1D, ABCD2, TBC1D19, H2BC8, MYO1E, C3orf18, PLK2, DNAJB2, CFAP263, NAP1L2, MYH15, EXT1, PCDHB10, PAK6, H2AC7, LRRC49, DOK6,
LGALS3BP, NALF1, WASF3, OXTR, RILP, SORCS2, ESRRG, SNAI2, CBLN2, RAB36, H2AC19, NEFL, STC1, B3GAT3, IRS1, GASK1B, TPRG1L, LINC00460, HSD17B10, KLRC3, MICAL2, ARHGDIB, NINJ2, FHOD3, CRH,
LOC100287676, MAP9, SLC45A1, MYL9, ST6GALNAC6, ISG20, SMKR1, RAB39B, ST3GAL5, CLIP2, SYT11, ENTREP2, DKK1, RFPL1S, LRRC75A, SMIM29, GRAMD1B, PIERCE1, CALB2, NKIRAS2, SEMA3E, DRC12, ST8SIA5, RNF150, ZYX,
NOG, CFAP299, C2CD2, LOC100507039, CNN2, PRSS23, VEGFC, GLIPR1, TGFBI, BDH2, SERPINB7, LOC100506979, PTBP2, LOC100506922, ROGDI, TRIM16, H4C8, A2M-AS1, NID2, LOC100505592, ULBP2, EML1, LOC100507248, MLYCD, COG7,
PRAG1, ISG15, PIP5K1C, OCIAD2, LOC100510175, CHST11, CREM, RIT1, HHIP-AS1, MMP1, SUSD1, H2BC21, CLU, NUAK1, OSCP1, TBC1D17, SLC16A2, ZC3H12D, LRRC39, LOC100505712, PPP3CB, PLPPR2, PANK1, ASB13, NTSR1,
ATP2B1-AS1, MARCHF4, CXXC4, GPR87, JAKMIP2, OPN3, H2AC6, CHST2, PLPP3, TMEM250, H2AC8, ANKRD34A, LY96, ANKRD45, FBXW9, NDRG4, CORO2B, NR4A2, FGF7, RGL1, H2BC5, HMGCR, SPINT2, VAT1L, THSD7A,
LOC158402, CHGB, BMAL1, MGLL, F2RL2, H2AC11, MAP2, MBNL1-AS1, FBXL15, SCG5

Down-regulated or lower (415):
ACSL1, AMFR, ANLN, ANTXR2, ANXA1, APOO, ARHGAP11A, ARHGAP19, ARHGEF26, ASF1B, ASPM, ATAD2, ATP6V0E1, AUNIP, AURKB, AXL, BIRC5, BLID, BLM, BLOC1S1, BORA, BRCA2, BRIP1, BUB1B, C1orf198,
C4orf46, C5, C5orf34, CASC3, CASP7, CCDC15, CCDC167, CCDC18, CCDC77, CCNA2, CCNB1, CCNE2, CD164, CDC20, CDC25C, CDC45, CDC6, CDCA3, CDCA5, CDCA8, CDK1, CDK2, CDK4, CDK6, CDKN3,
CDT1, CEBPB, CENPA, CENPE, CENPF, CENPH, CENPK, CENPL, CENPO, CENPQ, CENPU, CEP128, CEP152, CEP55, CERS2, CFL2, CHAC1, CHUK, CIP2A, CIT, CKAP2, CKAP2L, CKS1B, CLDN12, CMTM7,
CNN3, CRYBG1, CYB561A3, DARS2, DCAF16, DDIAS, DDIT3, DDIT4, DEPDC1, DEPDC1B, DHFR, DKC1, DLEU1, DLEU2, DLGAP5, DSG2, DSN1, DTL, DTX3L, DUSP12, DUT, DYNLT3, E2F7, E2F8, EAF1,
EEF1AKMT3, EGR1, EME1, ENPEP, EP300-AS1, EPR1, ERCC6L, ERMP1, ESPL1, EXO1, FAM177A1, FANCA, FANCD2, FANCG, FANCI, FBXO43, FCGRT, FEN1, FIRRM, FKBP1B, FOSL1, FOXM1, FPGS, FTL, G2E3,
GAS2L3, GCA, GEMIN5, GEN1, GGH, GGPS1, GINS1, GINS2, GLRX5, GLUD1, GMCL1, GMCL2, GPAT3, GPR19, GSS, GTSE1, GXYLT1, H4C3, HACD2, HAUS6, HAUS7, HELLS, HJURP, HMBS, HMGN4,
HMMR, HMOX1, HSPB1, ICAM3, IFRD2, IGDCC4, IKBIP, IMPA2, IPO4, IQGAP1, JADE3, JDP2, JPT2, KDM5A, KIF11, KIF14, KIF15, KIF18B, KIF20A, KIF23, KIF2C, KIF4A, KIFC1, KLHDC8B, KLHL15,
KMT5A, KNL1, KNSTRN, KNTC1, KRTAP2-3, LAMC1, LAMP1, LAMP3, LEPROT, LIG1, LINC00294, LITAF, LMAN2L, LMNB1, LOC100288693, LOC100505956, LOC100506748, LOC100506797, LOC100507315, LOC100507345, LOC150776, LOC283357, LOC81691, LOXL1-AS1, LRP11,
LSM4, MAD2L1, MAFF, MASTL, MCM10, MCM2, MCM4, MCM5, MCM7, MDC1, ME2, MED21, MELK, MGME1, MIR100HG, MIR17HG, MIS18BP1, MKI67, MLH1, MND1, MNS1, MOV10, MRPL49, MSRA, MTFR2,
MTHFD2, MTMR6, MYBL2, MYCBP, NCAPD2, NCAPD3, NCAPG, NCAPG2, NCAPH, NDC1, NDC80, NEAT1, NEIL3, NEK2, NEMP1, NET1, NEURL1B, NFE2L3, NMU, NR1D2, NUDT11, NUDT3, NUF2, NUP107, NUP35,
NUSAP1, OIP5, ORC1, ORC6, OTUD6B, OVOS2P, OXSR1, PAPSS2, PBK, PCK2, PCLAF, PHACTR4, PHGDH, PIGN, PIGW, PIMREG, PLAU, PLIN3, PLK4, PLPP1, PLSCR4, POC1A, POLA1, POLE, POLE2,
POLQ, PPP1R13L, PRC1, PRIM1, PRKX, PRMT3, PRPS2, PSAT1, PSRC1, PTP4A1, PTTG1, PTTG3P, RABL3, RAC1, RACGAP1, RAD51AP1, RAD54L, RAI14, REEP3, REEP4, RFC3, RFC4, RFC5, RFWD3, RHOG,
RMI1, RMI2, RNASE4, RNASEH2A, RPIA, RPS27L, RRAS2, RRM2, RRM2B, RSAD1, RUMY4, SCRN1, SDCBP, SERINC5, SESN2, SFR1, SGO2, SHCBP1, SHMT2, SKA1, SKA3, SLBP, SLC16A1, SLC31A1, SLC3A2,
SLC50A1, SLC7A11, SLC7A5, SLCO1B3, SLK, SMC2, SMC4, SMCO4, SNHG1, SNHG15, SPAG5, SPC25, SPESP1, SRPX, STAG3, STC2, STIL, SUCLG2, SYNC, SYPL1, TAB2, TACC3, TAF5, TAX1BP3, TCF19,
TK1, TMCO1, TMCO6, TMEM116, TMEM268, TMEM41A, TOP2A, TOPBP1, TPD52L2, TPK1, TPX2, TRIB3, TROAP, TSN, TTK, TTPAL, TWNK, TXN, TYMS, UBE2C, UBE2S, UBL7-DT, UHMK1, UHRF1, VAMP3,
VLDLR-AS1, WASF1, WASF2, WDHD1, WDR76, YRDC, ZDHHC23, ZFAND3, ZFP62, ZFP69B, ZNF134, ZNF136, ZNF146, ZNF16, ZNF184, ZNF2, ZNF204P, ZNF256, ZNF257, ZNF260, ZNF267, ZNF268, ZNF271P, ZNF283, ZNF32,
ZNF347, ZNF367, ZNF383, ZNF415, ZNF426, ZNF473, ZNF492, ZNF542P, ZNF559, ZNF569, ZNF610, ZNF670, ZNF788P, ZNF850, ZWINT

Gene set: RBP2 KD human GSE41443 sample 1793
Study: GSE41443
